Gene set: Identify Originating Orphan Cgis GSE123951 1
Species: Mus musculus
Database: Enrichr library RNAseq Automatic GEO Signatures Mouse
Study: GSE123951
Set type: genes differentially expressed between conditions of a GEO RNA-seq study

Up-regulated or higher (250):
Kif2c, Pa2g4, L1td1, Kif23, Gm13092, Ccna2, Ect2, Mcm7, Zfp1005, Dppa5a, Fam25a, St14, Gm10259, Melk, Slc38a4, Zfp345, Incenp, Msh6, Hat1, Hspe1, Kif4, Rfc5, Fignl1, Ncaph, Hmmr,
Zfp534, Rpl26, Pola2, Ckap2l, Tex19.1, Zfp998, Rps18, Rpl12, Lyar, Zfp985, Gpa33, Arhgap19, H4c1, Rrm2, Rest, Rps4l, Aurka, Enpp3, Kifc1, Gtse1, Mcm10, Ak2, Gm17771, Gm21411, Lars2,
Rps2, Igf2bp2, Dusp9, H2ac12, Zfp984, Trim6, Rrp9, Ybx1, Mtrnr2l7, Cenpe, Pole, Zfp979, Trim71, Pawr, Ybx3, Zwilch, Sycp3, Mcm4, Ttf2, Ccnf, Cripto, Sox2, Nanog, Mcm3, Top2a,
Gm10036, Ncapg, Rplp0, Ctbp2, Gm8355, Rai14, Cldn4, Nasp, Espl1, Shmt1, Mycn, Cdc6, Esco2, Nusap1, Zfp42, Plekhf2, Jpt2, Exosc2, Cdca5, Gm8730, Gm17067, H1f5, Ndc80, Dlgap5, Orc1,
Bub1, Cd59b, Cdh1, Llgl2, Spc25, Smc4, Mki67, Fbxo5, Ttk, Krt42, Mybl2, Tgif1, Hsf2bp, Zic3, Ruvbl2, Psrc1, Ckap2, Hmga1, Cth, Zfp981, Msn, Nid2, Gm11478, Rpl6, Epcam,
Dbf4, H2bc3, Rps3a3, Kif20a, Upp1, Capza1-ps1, Zfp568, Rplp2, Hmgn1, Krt18, Zfp987, Ddx39a, Fbxo15, Knl1, Bex1, Sinhcaf, Cdc45, Lig1, Cdc20, Prrg4, Dppa2, Hells, Pim1, Sgo1, Glipr2,
Eda2r, Cdca2, Kif20b, Abcb1b, Rarg, Krt8, Mcm2, Rps3a2, Sgo2a, Zfp1004, Akap12, Tuba1c, Rps26, Fgf4, Brca1, Gm6871, Gm10443, Hk2, H1f3, Tars1, H2ac13, Prc1, Socs3, Tead2, Ajuba,
Styxl2, Cdk1, Tpx2, H2ac7, Ccnb2, Dppa4, Aspm, Sall4, Mcm5, H2af-ps2, Rhox5, Gm13230, Uhrf1, HIST1H2AP, Morc1, Ccnb1, H1f1, Rnf17, Csrp2, Gm8935, Siva1, Lrp2, Ube2c, Lmnb1, Trap1a,
Bub1b, Eed, H2ac10, Tmsb10, Nectin2, Chtf18, Tdh, Mcm6, Fsaf1, Slc25a13, Tdrd12, Clspn, Zfp600, Tfap2c, Zfp936, Col18a1, Hmgb2, Pou5f1, Ncoa4-ps, Rpl14-ps1, Cdca7, Pramel13, Tagln, Esrrb, Pet117,
Cdca8, Mybbp1a, Kif15, Ftl1-ps1, H2ac15, Mis18bp1, GM13225, Zfp980, Ddx21, Npm1, Spdl1, Gm5641, Gm2223, Dkc1, Ccdc62, Kif11, H2ac11, Nek2, Mastl, Nlrp12, Rcor2, Cenpf, Igf2bp1, Tcea3, RP23-74O12.8

Down-regulated or lower (250):
Erbb4, Anks1b, Acsl6, Lrrc7, Gria1, Adgrb3, Mmd2, Kif5a, Pcdh9, Diras2, Gabrb2, Dync1i1, Dlg2, Scg5, Dgkb, Fat2, Rasgrp1, Fgf12, Calb1, Rgs4, Mag, Gfap, Aldoc, Zic1, Pcdh7,
Eno2, Adgrb2, Akap6, Camk2n1, Smarca2, Sv2a, Apba2, Ipcef1, Rab6b, Unc13c, Syp, Mctp1, Adcyap1r1, Rapgef4, Ddn, Psd, Sv2b, Sphkap, Slc17a7, Hpcal4, Lynx1, Cadm2, Gpm6a, Rab3c, Csmd1,
Rph3a, Snrk, Snap91, Pcsk2, Plp1, Sema6d, Tspyl4, Astn1, Myt1l, Pde10a, Mobp, Pex5l, Mal, Slc12a5, Cdh8, Dock3, Sorcs1, Cnksr2, Stmn3, Map2, Clstn2, Septin5, Slc6a17, Atp2b3, Arhgef9,
Cntnap2, Stxbp5, Sez6l2, Scn2a, Ca10, Dnm1, Unc79, Scg3, Add2, Slc4a10, Nrcam, Grm1, Nebl, Dnm3, Lrrc4b, Clstn3, Sirpa, Dner, Chst2, Fat3, Ermn, Gucy1b1, Vsnl1, Rgs7bp, Hspa4l,
Ctnna2, Rbfox1, Prkar1b, Kcnq2, Aatk, Agap2, Cadps2, Snap25, Stxbp5l, Cdh7, Rasgrf2, Celf2, Tlcd4, Scn4b, Grik2, Gda, Cadm3, Stxbp1, Lrfn5, Sptbn2, Eef1a2, Dclk1, Slc2a13, Syn2, Ndrg2,
Rasgrf1, Ntrk2, Tnik, Negr1, Frrs1l, Ntrk3, Phactr1, Ptgds, Atp1a3, Cacna1e, Atp1a2, Ppfia2, Gdap1, Slc17a6, Ncdn, Phf24, Scn2b, Nol4, Cadps, Cdk5r1, Nptx1, Nsmf, Grm5, Trank1, Grid2,
Gpr37l1, Cacnb4, Nrxn1, Rgs5, Pak3, Slc4a4, Tppp, Ank2, Rora, Gria3, Reln, Napb, Ttll7, Kalrn, Elmod1, Cx3cl1, Pcdh17, Lsamp, Unc5c, Arhgap20, Ttr, Mbp, Chn1, Gpm6b, Kcnab2,
Epha5, Tspoap1, Hcn1, Syt1, Caln1, Camk4, Pgbd5, Gabra6, Syne1, Kcna1, Kcnc2, Pcdh10, Dzank1, Psd3, Nlgn1, Rims1, Gpr158, Ptprt, Lrp1b, Nalcn, Trf, Gabbr2, Ptprd, Alcam, Cpe,
Frmpd4, Map1a, Slc1a2, Slc8a1, Gad1, Nlgn3, Faim2, Nsg1, Olfm1, Pgm2l1, Nrxn3, Vxn, Cplx2, Plppr4, Pnma8b, Unc80, 6430548M08Rik, Sparcl1, Csmd3, Lonrf2, Neto1, Scn1a, Gpr26, Cntn1, Ndrg4,
Slitrk1, Dlgap1, Slc24a2, Gria2, Arpp21, Grin2a, Ntm, Nav3, Chl1, Syt2, Nell2, Ildr2, Nsg2, Tmod2, Ptprz1, Gabra1, Grm7, Mapk10, Opcml, Itih3, AI593442, Brinp1, Grin1, Tenm2, Kcna2
